Set: trimethadione-4165
Species: Homo sapiens
Database: Harmonizome dataset CMAP Signatures of Differentially Expressed Genes for Small Molecules
Set type: small molecule perturbation
Association: gene-small molecule associations by differential expression of gene following small molecule perturbation
Measurement: gene expression by microarray

Increased expression (100):
CDH2, THPO, KLRD1, CYSLTR2, AIM2, POM121L9P, CD200, TCF3, STATH, ERG28, LAMP1, UGT8, USH1C, LAT2, UTS2, CD1A, MALL, C6, PFKFB2, OR2F1, SLC9A3, TRBC1, KCNS1, COPE, CDON,
ZER1, SYN3, PHOX2B, NR4A2, ZNF334, ZNF384, FBXO40, XRCC4, SNCA, PTK2B, ZNF304, DVL2, BEGAIN, NUP88, FBLN1, PRDM14, DBT, GRM8, ELL2, IL18RAP, MID1, SEMG2, LIM2, GPLD1, NPFFR1,
NCOR2, GBP1, HOXB5, STS, SNHG14, GGT1, RGS4, FYB1, AKAP1, CLEC2B, DIAPH2-AS1, KLK1, PPP1R2C, ST6GAL1, MC5R, FABP3, CXCL13, TRPM8, MYOZ1, A2M, MBD2, EVA1B, FFAR3, TEP1, BOK,
MNDA, TAC3, OGA, ARHGAP1, BIN1, CCN3, URB1, PADI3, CLTA, AK1, SLC10A1, PRKG2, PCDHGA1, NR2E3, ZNF702P, PTGER3, ZNF155, SLC43A3, GHRHR, PTCH1, LBP, TAGLN3, MYO9B, DDX51, CALB1

Decreased expression (98):
- ACSBG2 (acyl-CoA synthetase bubblegum family member 2)
- AMPD1 (adenosine monophosphate deaminase 1)
- AMPD3 (adenosine monophosphate deaminase 3)
- ANKH (ANKH inorganic pyrophosphate transport regulator)
- AP1S1 (adaptor related protein complex 1 subunit sigma 1)
- BAHCC1 (BAH domain and coiled-coil containing 1)
- C11orf21 (chromosome 11 open reading frame 21)
- C1orf54 (chromosome 1 open reading frame 54)
- CHST10 (carbohydrate sulfotransferase 10)
- CLBA1 (clathrin binding box of aftiphilin containing 1)
- CLCF1 (cardiotrophin like cytokine factor 1)
- CLDN1 (claudin 1)
- CRMP1 (collapsin response mediator protein 1)
- CSF1R (colony stimulating factor 1 receptor)
- CYP4B1 (cytochrome P450 family 4 subfamily B member 1)
- DBF4B (DBF4B-CDC7 kinase regulatory subunit)
- DFFB (DNA fragmentation factor subunit beta)
- DMTN (dematin actin binding protein)
- DNMT3A (DNA methyltransferase 3 alpha)
- ENTPD3 (ectonucleoside triphosphate diphosphohydrolase 3)
- ERCC2 (ERCC excision repair 2, TFIIH core complex helicase subunit)
- ERN2 (endoplasmic reticulum to nucleus signaling 2)
- ERO1A (endoplasmic reticulum oxidoreductase 1 alpha)
- FAM76A (family with sequence similarity 76 member A)
- FBXO2 (F-box protein 2)
- FLJ11710
- FLJ22184
- FSCN3 (fascin actin-bundling protein 3)
- GNG7 (G protein subunit gamma 7)
- GPR176 (G protein-coupled receptor 176)
- GPRC5D (G protein-coupled receptor class C group 5 member D)
- GPX2 (glutathione peroxidase 2)
- HERC3 (HECT and RLD domain containing E3 ubiquitin protein ligase 3)
- HEY2 (hes related family bHLH transcription factor with YRPW motif 2)
- HOXB2 (homeobox B2)
- HOXC8 (homeobox C8)
- IL1RAPL2 (interleukin 1 receptor accessory protein like 2)
- IRF2BP1 (interferon regulatory factor 2 binding protein 1)
- KIF13B (kinesin family member 13B)
- LATS1 (large tumor suppressor kinase 1)
- LSM14B (LSM family member 14B)
- MADCAM1 (mucosal vascular addressin cell adhesion molecule 1)
- MFHAS1 (multifunctional ROCO family signaling regulator 1)
- MICOS10P1 (MICOS10 pseudogene 1)
- MOB3B (MOB kinase activator 3B)
- NALF1 (NALCN channel auxiliary factor 1)
- NDOR1 (NADPH dependent diflavin oxidoreductase 1)
- OSGIN1 (oxidative stress induced growth inhibitor 1)
- PIM2 (Pim-2 proto-oncogene, serine/threonine kinase)
- PIP5K1A (phosphatidylinositol-4-phosphate 5-kinase type 1 alpha)
- PLA2G3 (phospholipase A2 group III)
- PLEKHA2 (pleckstrin homology domain containing A2)
- PLSCR4 (phospholipid scramblase 4)
- PMEL (premelanosome protein)
- POLM (DNA polymerase mu)
- PRKCE (protein kinase C epsilon)
- PTPRM (protein tyrosine phosphatase receptor type M)
- RAD54L2 (RAD54 like 2)
- RASSF2 (Ras association domain family member 2)
- RHBG (Rh family B glycoprotein)
- RIN1 (Ras and Rab interactor 1)
- RND1 (Rho family GTPase 1)
- RNF122 (ring finger protein 122)
- RNF126P1 (ring finger protein 126 pseudogene 1)
- ROBO3 (roundabout guidance receptor 3)
- RPGRIP1L (RPGRIP1 like)
- RPH3A (rabphilin 3A)
- SERPINA5 (serpin family A member 5)
- SLC35C1 (solute carrier family 35 member C1)
- SLC47A1 (solute carrier family 47 member 1)
- SLC52A1 (solute carrier family 52 member 1)
- SLC67A1-AS (SLC67A1 antisense RNA)
- SLC9A5 (solute carrier family 9 member A5)
- SMG1 (SMG1 nonsense mediated mRNA decay associated PI3K related kinase)
- SNCAIP (synuclein alpha interacting protein)
- SOX12 (SRY-box transcription factor 12)
- SPARCL1 (SPARC like 1)
- TAB1 (TGF-beta activated kinase 1 (MAP3K7) binding protein 1)
- TBC1D19 (TBC1 domain family member 19)
- TBX19 (T-box transcription factor 19)
- TGFB1I1 (transforming growth factor beta 1 induced transcript 1)
- TNFRSF11A (TNF receptor superfamily member 11a)
- TRAIP (TRAF interacting protein)
- TRAPPC14 (trafficking protein particle complex subunit 14)
- TRIM68 (tripartite motif containing 68)
- TRPM2 (transient receptor potential cation channel subfamily M member 2)
- VASH2 (vasohibin 2)
- WDR62 (WD repeat domain 62)
- XYLT2 (xylosyltransferase 2)
- ZBTB22 (zinc finger and BTB domain containing 22)
- ZBTB44 (zinc finger and BTB domain containing 44)
- ZDHHC11 (zDHHC palmitoyltransferase 11)
- ZFHX4 (zinc finger homeobox 4)
- ZNF137P (zinc finger protein 137, pseudogene)
- ZNF286A (zinc finger protein 286A)
- ZNF350 (zinc finger protein 350)
- ZNF37BP (zinc finger protein 37B, pseudogene)
- ZNF532 (zinc finger protein 532)
